CPC003 HA1E 24H-vinblastine sulfate-10.0
Homo sapiens, Enrichr library LINCS L1000 Chem Pert

Set type: genes differentially expressed after treatment with a drug or compound
Resource: https://clue.io/

Up-regulated or higher (106):
- ABCB6 (ATP binding cassette subfamily B member 6 (LAN blood group))
- ACAA2 (acetyl-CoA acyltransferase 2)
- ACTL7A (actin like 7A)
- ADAM12 (ADAM metallopeptidase domain 12)
- AHCYL2 (adenosylhomocysteinase like 2)
- AKIRIN2-AS1
- AKR1B1 (aldo-keto reductase family 1 member B)
- ALG12 (ALG12 alpha-1,6-mannosyltransferase)
- ALOX5AP (arachidonate 5-lipoxygenase activating protein)
- AMPH (amphiphysin)
- ANKRA2 (ankyrin repeat family A member 2)
- APAF1 (apoptotic peptidase activating factor 1)
- AQP1 (aquaporin 1 (Colton blood group))
- ATP2B3 (ATPase plasma membrane Ca2+ transporting 3)
- BAHCC1 (BAH domain and coiled-coil containing 1)
- BAX (BCL2 associated X, apoptosis regulator)
- BAZ2A (bromodomain adjacent to zinc finger domain 2A)
- BBIP1 (BBSome interacting protein 1)
- BIRC5 (baculoviral IAP repeat containing 5)
- BMP3 (bone morphogenetic protein 3)
- BMP7 (bone morphogenetic protein 7)
- CASP1 (caspase 1)
- CAST (calpastatin)
- CCDC144A (coiled-coil domain containing 144A)
- CCHCR1 (coiled-coil alpha-helical rod protein 1)
- CCL18 (C-C motif chemokine ligand 18)
- CCND2 (cyclin D2)
- CDK17 (cyclin dependent kinase 17)
- COPZ1 (coat protein complex I subunit zeta 1)
- CYP2R1 (cytochrome P450 family 2 subfamily R member 1)
- DLEC1 (DLEC1 cilia and flagella associated protein)
- DTNB (dystrobrevin beta)
- DYRK2 (dual specificity tyrosine phosphorylation regulated kinase 2)
- EI24 (EI24 autophagy associated transmembrane protein)
- EIF1 (eukaryotic translation initiation factor 1)
- EIF2B3 (eukaryotic translation initiation factor 2B subunit gamma)
- EPHA3 (EPH receptor A3)
- EPHX2 (epoxide hydrolase 2)
- FAM149B1 (family with sequence similarity 149 member B1)
- FAM234B (family with sequence similarity 234 member B)
- FKBP1A (FKBP prolyl isomerase 1A)
- FPGS (folylpolyglutamate synthase)
- GAPDH (glyceraldehyde-3-phosphate dehydrogenase)
- GTPBP2 (GTP binding protein 2)
- GYG2 (glycogenin 2)
- HDAC6 (histone deacetylase 6)
- HFE (homeostatic iron regulator)
- HLA-B (major histocompatibility complex, class I, B)
- IDS (iduronate 2-sulfatase)
- IER3 (immediate early response 3)
- IL16 (interleukin 16)
- ITGA2B (integrin subunit alpha 2b)
- KAZN (kazrin, periplakin interacting protein)
- KCNN4 (potassium calcium-activated channel subfamily N member 4)
- KIF22 (kinesin family member 22)
- KNL1 (kinetochore scaffold 1)
- KRT34 (keratin 34)
- KRT4 (keratin 4)
- LAMB4 (laminin subunit beta 4)
- LINC01565 (long independently transcribed non-coding RNA 1565)
- LMO4 (LIM domain only 4)
- MAP3K3 (mitogen-activated protein kinase kinase kinase 3)
- ME2 (malic enzyme 2)
- MIS18A (MIS18 kinetochore protein A)
- MTHFD2 (methylenetetrahydrofolate dehydrogenase (NADP+ dependent) 2, methenyltetrahydrofolate cyclohydrolase)
- MTMR1 (myotubularin related protein 1)
- NPRL3 (NPR3 like, GATOR1 complex subunit)
- NQO2 (N-ribosyldihydronicotinamide:quinone dehydrogenase 2)
- NR0B2 (nuclear receptor subfamily 0 group B member 2)
- NRF1 (nuclear respiratory factor 1)
- OR1D2 (olfactory receptor family 1 subfamily D member 2)
- OSM (oncostatin M)
- OTOF (otoferlin)
- PLS1 (plastin 1)
- POLR1HASP (POLR1H antisense, pseudogene)
- PPP2R5A (protein phosphatase 2 regulatory subunit B'alpha)
- PRPF18 (pre-mRNA processing factor 18)
- RAD50 (RAD50 double strand break repair protein)
- SEC63 (SEC63 protein translocation regulator)
- TAF1A (TATA-box binding protein associated factor, RNA polymerase I subunit A)
- TBC1D1 (TBC1 domain family member 1)
- TGFB2 (transforming growth factor beta 2)
- TJAP1 (tight junction associated protein 1)
- VIPAS39 (VPS33B interacting protein, apical-basolateral polarity regulator, spe-39 homolog)
- WASHC3 (WASH complex subunit 3)
- WFDC8 (WAP four-disulfide core domain 8)
- ZNF443 (zinc finger protein 443)
- ZNF512B (zinc finger protein 512B)
- ZNF783 (zinc finger protein 783)
- ZNF787 (zinc finger protein 787)
- ZNF79 (zinc finger protein 79)
- ZNF839 (zinc finger protein 839)
- ZNF84 (zinc finger protein 84)
- ZNF93 (zinc finger protein 93)
- ZNHIT1 (zinc finger HIT-type containing 1)
- ZNHIT2 (zinc finger HIT-type containing 2)
- ZNHIT3 (zinc finger HIT-type containing 3)
- ZNHIT6 (zinc finger HIT-type containing 6)
- ZNRF4 (zinc and ring finger 4)
- ZP2 (zona pellucida glycoprotein 2)
- ZPBP (zona pellucida binding protein)
- ZRSR2 (zinc finger CCCH-type, RNA binding motif and serine/arginine rich 2)
- ZSCAN12 (zinc finger and SCAN domain containing 12)
- ZSCAN16 (zinc finger and SCAN domain containing 16)
- ZYX (zyxin)
- ZZEF1 (zinc finger ZZ-type and EF-hand domain containing 1)

Down-regulated or lower (177):
MUC1, CCNC, ERGIC3, GABRA4, XBP1, DGKD, RPAP1, TCOF1, ACADL, CD84, GNAS, ATP6V0E2, CD7, BNC2, NUS1P3, TP53BP1, COX11, TMED10, CRISP3, ATP6V0E1, ACTG1, DCP1A, GAPDH, ABCD1, SPAG7,
KRT31, ARID3B, BORA, STAMBP, PRKAR1A, ATP2A3, FLJ42627, MYO10, CRB1, NMT1, ACRV1, AGK, RHOV, CRK, DCAF11, H4C4, ABCC2, BLK, CLTCL1, CEP164, COX7A2, ASIC3, RECK, BCAP29, TSKU,
DNAJC9, ISL1, COQ8A, AKTIP, ADI1, LOC100170939, CHKB, NPHP4, DDAH1, LRRC41, CASR, C6orf62, COX7B, CASP3, TIPARP, CALR, CEP97, KHDC4, NOC2L, DCK, PDIA6, DUS1L, KDELR2, HCG4B, COLGALT2,
PPP1R17, IGFBP2, CCT8L2, ADH5, KIR2DS5, ATF4, PRKAR1B, MAN2B1, LOXL1, COMMD4, IKBKE, ARL4D, CDK16, ADGRE3, FNDC4, CALM1, DHRS12, DDX3X, CNOT4, HLA-DQB1, BMP8B, TM9SF3, ADCY2, STIMATE, LSR,
TGFBR2, PPFIBP2, AGBL2, PTK2B, CD247, EPB41L1, TMEM267, ATP2C1, ASAH1, CLDN11, CSGALNACT2, BTNL2, DNAH3, ARID5B, DAZAP1, ITPR1, KRT14, GUCY1A2, IL27RA, DUSP3, LYRM1, CCDC59, CCDC40, ALDH18A1, TRAM2,
DNMBP, CHIC2, GADD45B, FOXF1, CDCP1, AKT1, FMO2, BABAM2, CTRL, KCND3, C11orf71, JMJD7, ARL6IP1, AASS, CEP85, POP4, ACO2, CCL8, FGF12, GTF3C2, PSMD9, BMP6, FASTKD1, GUF1, ELAC1,
MAPKAPK2, BAP1, RPL39L, EGFR, NAV2, ERLIN2, CCDC33, FAIM, AKAP13, ARFRP1, FLAD1, MYL9, EIF4EBP1, IQGAP1, CDKN2D, RPA1, CELF2, PRCP, ALDH6A1, PPIA, IL22RA1, METTL4, IGFBP1, ASB8, COPZ2,
FBXW10B, CHRNA4
